BG-1023
Homo sapiens, Enrichr library LINCS L1000 Chem Pert Consensus Sigs

Set type: genes differentially expressed after treatment with a drug or compound
Resource: https://maayanlab.cloud/sigcom-lincs/#/Download

Up-regulated or higher (243):
ABL1, ADD3, ADGRF5, ADIRF, AGR2, AIDA, ANOS1, ANXA1, AP2B1, AP2M1, APLP2, APOA2, APOLD1, ARHGAP29, ARHGDIB, ASB13, ASPH, ATP5ME, AUTS2, BANK1, C4BPA, CCNB2, CD40, CD44, CDC25B,
CDCP1, CDK2, CEACAM6, CH25H, CHN1, CKB, CLC, CNIH4, COCH, COL18A1, COL4A5, CPA3, CRIP1, CRYBG1, CSRP2, CTBP2, CXADR, CYP4B1, DAZAP2, DCLK1, DEGS1, DKK3, DNMT3B, DSG2, EAPP,
EDNRB, EI24, EIF2S3, EIF5, EIF5A, EMP2, ENAH, EPCAM, EPHX1, ESRP1, FADS3, FAM13A, FBXO28, FDX1, FEZ1, FLOT2, FMO5, FOLR1, FOXF1, FOXF2, FSCN1, FTH1, FUCA1, FZD5, GMNN,
GNAQ, GNG11, GNPTAB, GNS, GPC4, GPRC5A, GPRC5B, GPX4, GRAMD1C, GRB7, GREM1, HACD3, HBB, HBZ, HEBP1, HEY1, HHEX, HMG20B, HMGA1, HMGN3, HOXB7, HSPA4, IARS2, ID1, IGF2BP3,
IGSF3, IKBKB, IKZF1, IL6, IL7R, IPO13, ITGA5, JCHAIN, KCNK3, KIF5C, KRT18, KRT19, KRT7, KRT8, LAMP3, LDHB, LGALS1, LIMCH1, LMO2, LMO3, LSM5, LTBP2, MAGEF1, MALL, MARCKSL1,
MAT2A, MET, MID1IP1, MLLT11, MT1M, MTF2, MX1, MXI1, NAV2, NDE1, NEFH, NETO2, NIT1, NKX2-1, NME4, NQO1, NR4A2, NVL, ORC1, OSBPL9, PBX3, PCGF2, PCP4, PDCD10, PDGFC,
PGAP3, PHIP, PHLDA1, PIK3IP1, PIR, PITPNC1, PKIG, PLIN2, PLPP2, PNMA1, PON3, PPP1R16B, PRAME, PRG2, PSMD2, PXDC1, QPCT, QSOX1, RACGAP1, REL, REPIN1, RGS13, RNF128, RNF4, RRAS2,
RREB1, SC5D, SCGB1A1, SELENBP1, SEMA6A, SFTPA2, SFTPB, SFTPC, SFTPD, SGK1, SH3BGRL, SHC1, SLC1A1, SLC35F2, SLC39A8, SLC3A1, SLC75A1, SMARCA1, SMC1A, SMS, SMYD3, SOD1, SORBS2, SORBS3, SORL1,
SOX12, SPINT2, SPRED2, SRP9, STAT6, STUB1, SYBU, TAGLN2, TBC1D9, TBL1XR1, TCIM, TGFB1, TGIF1, THAP11, TIMP1, TLE5, TMT1A, TOB1, TOMM20, TP53I3, TP63, TPD52L1, TPGS2, TPSAB1, TPSB2,
TRIM14, TRIM2, TRIOBP, TSC22D1, TSPAN13, TSPYL1, TUBB6, TXNDC9, UBE2C, UCHL1, UCP2, USP6NL, UXS1, VAMP8, WEE1, WFDC1, WFDC2, ZMYND8

Down-regulated or lower (245):
NPRL2, CRYBG3, GOLGA3, SORBS1, RUVBL1, CREB3L2, LPIN1, ACLY, IMPA1, GBP1, FAP, AHI1, CDK5RAP3, WIPI1, ALDH1A2, SAMD4A, HDGFL3, DRC9, CA3, VCAM1, CREB3L1, ADCY2, SPART, MYL2, S100P,
KLK6, STX1A, ORC5, C1QB, KLF4, EDN1, RIOX2, CXCL10, TMEM176B, AKR1B10, GAS1, SFRP4, ABCA5, FBXW7, SLAMF7, LCN2, ISLR, SLC39A14, DEPP1, SLC1A3, CCR5, COQ8A, PLVAP, MUC5B, FMOD,
LZTFL1, DDR2, RNF167, DEFB1, NRCAM, FKBP11, TGFB3, GYG1, CILP, C1QA, TWIST1, SUB1, ADGRL2, MYOT, DCN, AMPD1, CCR1, IMPDH2, TM4SF4, ENPP1, SPARCL1, LIF, ASS1, GOLM1, SNAI2,
CAP2, GKN1, MSX1, COG7, PEG3, XBP1, GABRP, AACS, ISOC1, MDFIC, DNAJB9, ATF3, PDZK1IP1, TNNI1, MCOLN1, PI3, COL5A1, DNAJC7, CLK4, SLC46A3, TMED9, SERPINB2, MEIS1, HOPX, ALDH1A3,
EPHA3, IRF1, ABLIM1, PPA1, CLTB, FABP5, SEC24A, GZMB, HSPA13, ACTA1, GLUL, EIF3E, CLEC2B, THBS4, THBS2, FABP7, ATP11B, SLA, PTPN1, EIF1AY, CXCL3, LMO4, SPINK1, CSRP3, CASP10,
KDELR3, MRPS16, PSME4, IL32, BIN1, APOD, HSP90AA1, KLK10, TFF2, MFAP5, DAPK1, SPATS2L, TPM3, SLN, GAL, TMEM47, C1QTNF3, ZC2HC1A, IL1RN, KRT16, RARRES1, IFRD1, PSTPIP2, EIF4A3, PDLIM5,
CHI3L1, TTN, FXYD6, PRDX4, PLBD1, MYH2, MTERF3, KDM5D, CLDN10, REG3A, CKM, KLHL41, PTGER4, HSPA6, RRBP1, MYBPC1, STARD13, CCL4, SST, TLE4, WT1, SMPX, PIM1, LRRC2, LAIR1,
ACADVL, GATA6, MUC16, SRPRB, MMP7, GBP2, S100A8, TNNI2, VNN1, S100A7, GCNT3, KRT14, MTHFD2, HMOX1, EPYC, MYOZ2, REG1A, SAR1B, GATM, CD300A, DDX3Y, DNAJB2, SSR4, OSR2, IGF1,
RGS4, MRPS31, MYL1, FKBP10, ASNS, SLC25A11, PROM1, PDE4DIP, PPIF, TFF3, GFPT2, CHAC1, PLA2G2A, PLOD2, PDGFRA, GZMA, MB, IFT20, HOMER1, PRR5, QKI, S100A9, SLC7A1, EFNB2, CBLB,
BLVRB, DPYD, SLPI, PCDH9, EIF4A1, KRT23, NEUROD1, KLK11, TMF1, MUC5AC, SNX7, UFM1, CD8A, FCER1G, AK4, IFNGR1, ADAMTS5, NPM3, SEC24D, CD14
